Gene list: CACTIN
Species: Homo sapiens
Database: Harmonizome dataset CM4AI KOLF21J CRISPRi Gene Perturbation Atlas
Description: cactin, spliceosome C complex subunit.  (NCBI Entrez Gene Database, 58509)
Set type: gene perturbation
Association: gene-gene perturbation associations by differential expression of gene A following perturbation of gene B
Measurement: gene expression by RNA-seq

Increased expression (222):
SLC6A2 SLC25A45 VSTM2L GJB3 TKTL1 TNC ADH1B GYPB SLC9C2 GCKR SOX10 PDYN TMTC1 RP1L1 ZNF492 LIPH IGFL3 KLRK1 PTX3 SPINK1 CABP4 CD160 BAAT TNFRSF9 PTGER1
TAS2R19 MPL BMP3 THSD1 RPEL1 GSTT2 MAS1 SPON2 FAM9C TAS2R10 IL2RB COL15A1 TDRD1 TMEM79 OXCT2 SMIM5 KCNE4 PSCA CX3CR1 FOXJ1 HBG2 SLC10A5 CHADL CATSPERH SMIM41
ALPG H3-5 H1-6 NECTIN4 PROP1 ZNF222 DNAAF1 KRT86 PLAAT4 TAFA3 SPACDR SPMAP1 SPMIP10 CIROZ NOTCH2NLB NPIPA6 LOC124902694 EZHIP H2BW1 MPIG6B MYZAP PROX2 IQCF1 BIK LOC107986837
KLHL33 IL12RB1 LOC390937 SPDYE6 ARHGDIG GPR75 HRH1 SP140 MEOX2 GGACT PIRT TMEM40 HNF1B IL16 ASIC4 PTH SPDYE17 KLRF1 DMBX1 CD5 CAMK1G SPATA3 POF1B DYDC1 AKR1B10
PTPN22 SLC4A1 KCNK2 TAPBPL RASL11A NPPA TPPP2 SLC40A1 CPO CMTM2 SIGLEC15 TP63 KLHL1 AQP6 C16orf78 KCNF1 HAVCR1 NPBWR1 WFDC8 FAM209A PCDHGA3 VWA3B MS4A1 ISL1 DUOX2
THBD SIAH3 TTC16 FSHR CTSO C9orf57 SLC6A17 NMBR SPNS3 ANXA9 ABI3 KIF19 ASCL2 DKK2 MEPE CNR1 CD226 FOXS1 RAD9B ITGAM DSPP TMEM45B CD8B SLC38A8 CTRB1
CDH22 AMER3 ROM1 PXT1 SFN WFDC10A CYP2D6 NOS2 LCP1 CD80 CD86 ZBED6 CFAP126 EXOSC6 ZNF319 RPH3A RBM17 ALKAL1 GPRC5B SLC3A1 KCNK7 DPY19L1 PSMB4 DGCR8 PHC2
EXOSC2 TMEM132A SLC9C1 CPSF7 ALK CHRNA3 UNC5CL PLPBP ZNF136 CAMSAP1 CHKB POLE2 UBE2G2 SLU7 GPR162 SCTR OR52A1 SUMO4 C4orf51 HBQ1 CDHR2 UBE4B SLC25A19 DYNLT1 AEN
CHRNE SMG7 SCAP LRRC37A3 SUDS3 NFE2L2 MAP3K21 H2AC14 TCERG1 PA2G4 ZNF48 ZBBX HLA-DRA HOOK3 DPF3 FANCI NFYA HARS1 CDKN1A SMIM29 CACNA1B INHBE

Decreased expression (114):
- MEDAG (mesenteric estrogen dependent adipogenesis)
- CHST13 (carbohydrate sulfotransferase 13)
- ZDHHC1 (zDHHC palmitoyltransferase 1)
- RAB1A (RAB1A, member RAS oncogene family)
- OSCP1 (organic solute carrier partner 1)
- DDX3X (DEAD-box helicase 3 X-linked)
- LRRIQ1 (leucine rich repeats and IQ motif containing 1)
- NGF (nerve growth factor)
- BMI1 (BMI1 proto-oncogene, polycomb ring finger)
- SSPN (sarcospan)
- H2AC16 (H2A clustered histone 16)
- CAV3 (caveolin 3)
- FRMD4A (FERM domain containing 4A)
- PHKG1 (phosphorylase kinase catalytic subunit gamma 1)
- CYC1 (cytochrome c1)
- IMMP2L (inner mitochondrial membrane peptidase subunit 2)
- IQANK1 (IQ motif and ankyrin repeat containing 1)
- ZFP57 (ZFP57 zinc finger protein)
- USP50 (ubiquitin specific peptidase 50)
- LONRF2 (LON peptidase N-terminal domain and ring finger 2)
- KCNIP2 (potassium voltage-gated channel interacting protein 2)
- PRB2 (proline rich protein BstNI subfamily 2)
- VWC2L (von Willebrand factor C domain containing 2 like)
- GUCY2D (guanylate cyclase 2D, retinal)
- MMP3 (matrix metallopeptidase 3)
- SLC23A3 (solute carrier family 23 member 3)
- KCNJ8 (potassium inwardly rectifying channel subfamily J member 8)
- OLIG1 (oligodendrocyte transcription factor 1)
- LYST (lysosomal trafficking regulator)
- ADM5 (adrenomedullin 5 (putative))
- CATSPER4 (cation channel sperm associated 4)
- TLR5 (toll like receptor 5)
- LOC122526780 (uncharacterized LOC122526780)
- BHMT (betaine--homocysteine S-methyltransferase)
- BHLHA15 (basic helix-loop-helix family member a15)
- B4GALNT1 (beta-1,4-N-acetyl-galactosaminyltransferase 1)
- ZNF750 (zinc finger protein 750)
- FKBP2 (FKBP prolyl isomerase 2)
- IGSF6 (immunoglobulin superfamily member 6)
- SLC2A2 (solute carrier family 2 member 2)
- RHBDL1 (rhomboid like 1)
- AHNAK2 (AHNAK nucleoprotein 2)
- VCX (variable charge X-linked)
- PLAT (plasminogen activator, tissue type)
- AGA-DT (AGA divergent transcript)
- ABHD15 (abhydrolase domain containing 15)
- UNC80 (unc-80 subunit of NALCN channel complex)
- ACSL5 (acyl-CoA synthetase long chain family member 5)
- MUSTN1 (musculoskeletal, embryonic nuclear protein 1)
- FAM228B (family with sequence similarity 228 member B)
- UBAC1 (UBA domain containing 1)
- SCUBE3 (signal peptide, CUB domain and EGF like domain containing 3)
- SRCIN1 (SRC kinase signaling inhibitor 1)
- CCSAP (centriole, cilia and spindle associated protein)
- AP2A1 (adaptor related protein complex 2 subunit alpha 1)
- GPAA1 (glycosylphosphatidylinositol anchor attachment 1)
- PEAK1 (pseudopodium enriched atypical kinase 1)
- OGN (osteoglycin)
- RASAL1 (RAS protein activator like 1)
- IGF1 (insulin like growth factor 1)
- FAM50A (family with sequence similarity 50 member A)
- OBSL1 (obscurin like cytoskeletal adaptor 1)
- KMT2C (lysine methyltransferase 2C)
- LGI2 (leucine rich repeat LGI family member 2)
- DNAJB2 (DnaJ heat shock protein family (Hsp40) member B2)
- VAMP1 (vesicle associated membrane protein 1)
- HHIPL1 (HHIP like 1)
- NEURL4 (neuralized E3 ubiquitin protein ligase 4)
- PDIA4 (protein disulfide isomerase family A member 4)
- WDR49 (WD repeat domain 49)
- WDR81 (WD repeat domain 81)
- TRPC3 (transient receptor potential cation channel subfamily C member 3)
- SPDYE12 (speedy/RINGO cell cycle regulator family member E12)
- USP27X (ubiquitin specific peptidase 27 X-linked)
- TCF3 (transcription factor 3)
- RFESD (Rieske Fe-S domain containing)
- DPH5 (diphthamide biosynthesis 5)
- PHKB (phosphorylase kinase regulatory subunit beta)
- ALX1 (ALX homeobox 1)
- CA3 (carbonic anhydrase 3)
- CFAP144 (cilia and flagella associated protein 144)
- OLFM3 (olfactomedin 3)
- ITM2A (integral membrane protein 2A)
- SPATA1 (spermatogenesis associated 1)
- ZNF202 (zinc finger protein 202)
- LEPROTL1 (leptin receptor overlapping transcript like 1)
- LGALSL (galectin like)
- TASOR (transcription activation suppressor)
- MALRD1 (MAM and LDL receptor class A domain containing 1)
- SMIM10L2B (small integral membrane protein 10 like 2B)
- HPS6 (HPS6 biogenesis of lysosomal organelles complex 2 subunit 3)
- LRRC45 (leucine rich repeat containing 45)
- SPTBN4 (spectrin beta, non-erythrocytic 4)
- CLIP3 (CAP-Gly domain containing linker protein 3)
- TPCN1 (two pore segment channel 1)
- ANKRD42 (ankyrin repeat domain 42)
- CHRNA5 (cholinergic receptor nicotinic alpha 5 subunit)
- NOTCH2NLA (notch 2 N-terminal like A)
- HHLA1 (HHLA1 neighbor of OC90)
- GINS2 (GINS complex subunit 2)
- FREM1 (FRAS1 related extracellular matrix 1)
- PPP1R26 (protein phosphatase 1 regulatory subunit 26)
- UBQLN2 (ubiquilin 2)
- KRIT1 (KRIT1 ankyrin repeat containing)
- DNAJC28 (DnaJ heat shock protein family (Hsp40) member C28)
- APBA1 (amyloid beta precursor protein binding family A member 1)
- IGFBP3 (insulin like growth factor binding protein 3)
- TSPAN18 (tetraspanin 18)
- POT1 (protection of telomeres 1)
- CCDC192 (coiled-coil domain containing 192)
- TMEM25 (transmembrane protein 25)
- SLC41A2 (solute carrier family 41 member 2)
- PPP3CA (protein phosphatase 3 catalytic subunit alpha)
- ANXA6 (annexin A6)
